Compound: 0317956-0000
Species: Homo sapiens
Database: DSigDB
Evidence: expression signature from Connectivity Map microarrays

Down in MCF7 cells (20):
AREG, BHLHE40, BMP7, CALHM2, DUSP4, EGR1, EGR3, EPAS1, EPHA2, FAM174B, FOSL1, GDF15, IER5, NAV2, PHLDA1, RASGRP1, SIDT1, SPRED2, TNS3, ZFP36L2

Up in MCF7 cells (3):
- IGFBP3 (insulin like growth factor binding protein 3)
- CYP1A1 (cytochrome P450 family 1 subfamily A member 1)
- IFIT1 (interferon induced protein with tetratricopeptide repeats 1)

Down in PC3 cells (2):
F2RL1, PXN

Up in PC3 cells (7):
- ATXN7L3B (ataxin 7 like 3B)
- DSC2 (desmocollin 2)
- H1-4 (H1.4 linker histone, cluster member)
- LINC00273 (long independently transcribed non-coding RNA 273)
- LOC441155
- SMAD5 (SMAD family member 5)
- ZC3H11A (zinc finger CCCH-type containing 11A)
